Silenced gene: DDX18
Species: Homo sapiens
Database: CM4AI KOLF21J CRISPRi Gene Perturbation Atlas, Harmonizome

Up-regulated genes (326):
KLHL32, SULT1A2, GLIPR1L2, CHRD, TBCCD1, HCRTR2, ELMO3, ART4, LTB4R2, ASPNAT, ZNF441, GOLGA6C, GRIN3A, TNRC6A, ABCG8, CTF1, BDKRB2, CD274, PSORS1C2, SLC6A15, POU6F2, CCDC97, RSPH10B, NPC1L1, NDUFV3,
TMPRSS3, NWD1, MDM2, CDKN2B, WWC3, TBC1D4, SLC38A8, NOTCH2NLB, IL17F, PCDHB12, DKK3, SH3BGRL2, OTOGL, CFAP74, HYLS1, TTLL9, ABO, NTSR2, OR2A14, PAX4, UGT2B4, KLK7, ENTHD1, ZNF451, PCDHA7,
TRPC5OS, ABCA10, TXNL4B, SPATA9, PPP1R16A, MEIOSIN, WFDC1, LOC114841035, HEY2, F7, RS1, ADAM11, TPPP2, OR2J3, LMNTD1, TMEM176B, WNT5A, ICAM2, PLCXD3, CHCT1, IHO1, PPEF2, MEOX1, SP3, PIK3C2B,
HTRA4, SLC35A5, ATF6B, PLP1, KLF9, ALG10B, C9orf50, C1orf216, URM1, KCNJ10, NANOS3, KLF1, BRICD5, OSBPL1A, ZNG1F, FGF21, SLC46A3, FITM2, CDRT15L2, PMP22, MAPK14, SYPL2, OSBPL3, LRATD1, PSME4,
PLIN1, MYEOV, KCNT1, S100B, KLHL1, SCN10A, ZNF528, ELMOD1, ANKRD62, UCP1, KCNJ9, FMOD, ZBTB6, FXYD2, FBXO47, EPCIP, PPP1R14C, KNDC1, MAP1LC3C, STRC, PRRT4, JUNB, CCDC170, PIK3R3, GDF7,
USP50, GFAP, AMDHD1, FLNC, CLEC18C, TSSK1B, TPPP3, CLCNKB, ST6GALNAC1, CLEC2L, MYOM2, ZNF534, ACKR2, GNRH2, LEMD3, SOX30, DEFB131B, AZGP1, PPP1R15A, ROBO2, HIPK4, MLC1, IGFL3, TBX3, SEMA5A,
BAX, TMEM213, TMC2, LARS1, INSYN2B, CHRNA10, XAB2, SKI, TMEM52B, TPPP, BHLHE40, VSIG10L2, THRSP, ZBED6, DAPK1, PRSS51, RGPD3, LTBP2, CARD18, NACA2, CLDN18, FCN1, PKIA, KLK3, DRAM1,
HNF4A, EID3, CLEC4D, SIPA1L1, HMX3, CTCFL, TBX22, SLC37A2, OR9Q1, UNC45B, FES, SLC9A2, ABCC5, CYSRT1, SPATC1, ATG12, SLC4A7, CFAP97D1, ALLC, TBC1D3L, LUC7L2, BOD1L2, SAPCD1, BMP5, ERMN,
RIN2, ROM1, REL, SPOCK2, DAO, CA1, SLFN14, CD1D, GJC2, SPON2, NR2C2, BRDT, RIPOR1, CSMD3, ZNF594, MYADML2, RAB4B, RNF222, NFE2, GFOD1, C10orf90, SLC25A12, ADAM20, SKA3, THBS2,
TGM4, CYS1, LHX6, RASA4, GSTT2B, P2RY6, GALE, TTLL12, ZNF382, SLC5A4, MIP, OR8G1, TRPC7, TMEM184B, MYH2, TMC4, ZNF557, TIGD3, TMPRSS7, ISLR2, DMRT1, KIAA1217, SUCLA2, ABCG5, BEST3,
ZMYND15, TNFRSF9, ST3GAL5, DGKA, SYT5, KISS1, IL7R, PKP1, C16orf54, RERE, MTFR2, CELA1, SLC5A8, CLEC2D, ZNF813, GNB2, POLE2, ZNF837, CD96, EIF4G3, SLC36A3, IQCC, PNLIPRP2, NUTM1, GPR3,
PCDHGC3, TERB1, WEE1, TRIP12, OR2A25, MNX1, IL19, PRPF3, RGS6, SLC13A3, ACVR1B, CKM, HDIP1, GARIN6, SH3TC2, CACNG1, SERINC5, NRXN3, IRF2BPL, EZH1, ZPBP, SST, PEAK3, CLEC4G, CISH,
APOL3, PCDHA3, TBC1D5, YRDC, ARHGAP30, APC, TMPRSS11D, MRC1, PTPN14, TNFRSF6B, C8orf76, TPSD1, GAD1, GSTM2, PLA2G15, AHNAK2, DNAJC5G, ADGRA1, SLC22A14, IQGAP2, HTD2, MAPK8IP1, KCTD12, GUCY2D, CXCR5,
LAPTM5
